Gene set: CRCGN011_HEPG2_24H:P24
Species: Homo sapiens
Database: Harmonizome dataset Carcinogenome Chemical Perturbation Carcinogenicity Signatures
Description: benzoin 1.24 um perturbation at 24 h in HEPG2 (Carcinogenome)
Set type: small molecule perturbation
Association: gene-small molecule perturbation associations by differential expression of gene following small molecule perturbation
Measurement: gene expression by L1000 assay

Increased expression (52):
MYLK, CYCS, PPP1R13B, CARMIL1, RELB, MCOLN1, MOK, EVL, CXCL2, CCL2, COQ8A, WDTC1, SSBP2, PFKL, CGRRF1, JADE2, GPER1, CLBA1, PHOX2A, HSPA1A, GPATCH8, TAGLN2, TRIM9, POLG2, BAHCC1,
ADAT1, NUP42, SDHAF3, USP5, GNA15, PDGFRB, DEF8, LIMS2, AP5M1, CISD1, YY1AP1, GRAMD4, FXYD7, CLIP2, TRAPPC10, MTERF3, MRM2, PARP4, YWHAH, GPR162, VPS9D1, MAOB, NT5C2, GFER, NCAN,
SPAG4, LTK

Decreased expression (56):
CDC20 CCNB2 DNAJA3 SCAND1 IARS2 GTPBP8 LDHD FGFR4 C2CD5 THAP11 TM9SF3 AZGP1 GRWD1 IFRD2 GNAS TRAP1 WDR5B GIMAP4 ATP6V1D DNMT3A TMEM35B P2RY14 ZNF175 IER2 SCN2A
ANKRD55 LRPAP1 IGSF6 RASA2 SLC35A5 GTPBP2 DCXR TMEM223 CHMP5 PEDS1 SQOR FOXL1 FHIT SH3GL2 ABI3BP CRBN MLST8 UFSP2 STOML2 HOXB2 BCHE MAN2C1 DDIT4 LOC102724652 GPR18
MARCHF1 CREB3L4 POGLUT2 BGLAP GNRH1 ICE2
